Rb Immunity Downregulating Pd-L1 GSE109724 3
Homo sapiens, Enrichr library RNAseq Automatic GEO Signatures Human

Study: GSE109724
Set type: genes differentially expressed between conditions of a GEO RNA-seq study

Up-regulated or higher (250):
AAR2, AC004980.7, AC017104.4, ACTC1, ADAMTSL4, ADCY10P1, ADCY5, ADM, AL589743.1, ALKBH5, ANKHD1-EIF4EBP3, ANKRD49, AOC2, AOC3, ARC, ARRDC4, ATF3, B3GNT4, BAAT, BAG1, BAMBI, BRAP, BRPF1, BTLA, C1orf162,
CASS4, CBX4, CCDC13, CCDC17, CCN2, CCNL1, CCR4, CD274, CD83, CDKN1A, CFAP70, CH507-42P11.8, CHAC1, CHMP4BP1, CIDECP1, CITED2, CLDN15, CLK1, CLN5, CLP1, CNTF, CSPG5, CSRNP1, CSTF3, CTC-429C10.7,
DCAF4L1, DDN, DHRS2, DISP1, DLL4, DOK3, DUSP1, EGR1, EIF5, ERN2, EYA3, FAM133B, FAM229A, FAM43A, FAM53C, FASTKD5, FBXO10, FBXO36P1, FBXO9, FCGR1A, FCGR1BP, FGFR1OP2, FOS, FOSB, FOXD4L1,
FOXD4L6, FOXE3, FYRD1, GADD45A, GADD45B, GALR3, GARIN4, GCNA, GJD4, GNRHR2P1, GPAT2, GRM2, GRM3, GUCA1A, H2AC11, H2AC8, H2BC12, H2BC12L, H2BC14, H2BC18, H2BC19P, H2BC20P, H2BC21, H2BC26, H2BC5,
H2BC6, H2BC7, H2BC8, H2BP1, H3C10, H3C13, H3C14, H3C15, H4C14, H4C16, H4C4, H4C5, H4C8, H4C9, HERPUD1, HFE, HSPA1B, ID2, ID3, IP6K1, IQCN, IRGM, JUN, JUNB, KANSL1L,
KANSL2, KBTBD8, KCNN2, KCTD14, KHDC4, KIAA2012, KLF10, KLHL21, LINC00680, LSG1, LSMEM1, MAP1LC3B, MAP7D2, MED17, MED26, MINPP1, MPHOSPH10, MRNIP, MT-CYB, MTF1, MYLIP, MYLK2, NAPRT, NCOA5, NEK8,
NFKB1, NOCT, NOL9, NPAP1P2, NPR3, NUP42, NUTM2B, NXF1, OTOP2, OVGP1, P2RY11, PCDH19, PCF11, PEX12, PGBD2, PIGH, PKD1L3, PMEPA1, PPM1D, PPP1R15A, PSAT1, PTCH2, PTDSS1, PUS3, PYGM,
RAMAC, RASD1, RGS16, RHOB, RIOK2, RIPK1, RND1, RNF225, RNF4, RP1-34B20.21, RP1-34B20.4, RP11-434I12.5, RP11-456P18.2, RP11-681L4.2, RP11-779O18.2, RPL23AP15, RYBP, SAFB, SBDSP1, SCAF4, SERPINB8, SERTAD1, SESN2, SF1, SFPQ,
SIAH2, SLC25A44, SLC35B3, SLC45A2, SLC7A5, SLU7, SNAI1, SOX30, SPATA2, SRSF1, TBR1, TENT5C, TERF2IP, TEX261, TG, TMCO1, TMED7-TICAM2, TNFSF9, TPH2, TPM3P9, TRIM26, TTYH2, TUFT1, TXNL4B, TYW1B,
ULK4, USH1G, VGF, VN1R13P, YRDC, YTHDC1, YTHDF1, ZFP36, ZKSCAN2, ZKSCAN8P2, ZMYM5, ZNF202, ZNF211, ZNF227, ZNF326, ZNF350, ZNF419, ZNF425, ZNF44, ZNF473, ZNF557, ZNF596, ZNF773, ZNF79, ZNF844

Down-regulated or lower (250):
GMEB2, ZNF526, RPSAP52, ZSWIM1, CCDC71, ZBTB7B, PTX3, SPRYD3, HSPA2, ARHGEF10L, ZFAT, GJB3, PRDM8, EFNA4, WNK4, NDRG1, UHRF1, CYTH1, KIFC1, NIF3L1, RNF26, E2F2, OAS1, NAA80, SNN,
TCEAL8, FGFBP1, ARL14, MEAK7, BMP4, FZD8, ABHD17C, RAD54L, SDC3, CLIP2, POLD3, ARHGEF40, HAS2, PRR5L, PPARG, IL1A, SEMA7A, ZNF143, HEY1, EPGN, NR2F1, MCL1, EEPD1, PECAM1, B3GNT7,
LMBR1L, PTGR3, SOX12, LIF, TTC9, LURAP1L, AREG, MIEF2, NEURL1B, CXCL1, GRHL3, GPR39, ARFGAP3, PLEKHG3, NOG, ARL4C, BHLHE41, TENT5B, CASP14, LFNG, NOL4L, GEMIN4, MAGEF1, PTP4A3, MED4,
ARTN, SUOX, ADGRF1, TWIST1, RIMS3, CRYBG2, IRF2BP2, EFNA3, HYAL2, LYPD3, SFN, TSKU, CMIP, DGKD, CCDC71L, TIPE1, RGS9, HAUS8, SCHIP1, KRTAP2-3, ARAP3, DKK1, HAS3, SNX33, SOX21,
VEGFA, ZNF785, VGLL4, MYC, FOSL1, GATA3, ARHGEF2, FOXQ1, GPRC5A, CSPG4, THBD, ITPKB, CXCL8, CLDN4, GJC1, ZBTB7A, FJX1, CCNF, PLAU, PDCD4, CSF2, ZNF341, HOXA13, TRERF1, RAP2B,
MALL, PPP1R3D, AMIGO2, SALL2, EPOR, SHPK, RUMY1, CASTOR1, MLH3, TFB1M, PLK2, C1orf116, IL4R, PRR36, NECTIN4, DENND3, IL1B, ZNF8, EPHA2, UBASH3B, SULT2B1, SEMA4B, TM4SF1, SBNO2, BIK,
ARF6, CHST15, S1PR2, SYNE3, C10orf55, PLEKHG6, VEGFC, MYEOV, IVNS1ABP, TNFSF15, MYZAP, PLEKHA6, CCN1, F3, H1-0, RND3, PLAT, FST, SIRPB1, LDLR, CASP10, RALGDS, IL33, FUT3, SACK1A,
SOX9, ALDH1B1, RIN2, MYO18A, EPPK1, LXN, GPR4, PLCD1, SEMA4C, ITGB4, PRORP, PRR12, ADORA2B, PCIF1, IRF2BPL, NYNRIN, SOX4, TNFRSF1A, XYLT2, EPHA1, PIK3CD, USP35, ASB13, PBXIP1, BCL2L1,
MAFK, SIRPB2, DNAJB5, MYO1E, NFATC4, LYSMD1, AHDC1, ADAMTS15, ZNF467, SOX13, WDR6, SRSF4, CDCA4, ADRB2, PLD1, MYADM, ITGA5, PHLDA1, DUSP5, KRT37, ZNF248, PDGFA, SERPINB1, PDGFB, ZFP36L2,
TYW2, LMNB1, SH3TC2, PPP1R18, GPR68, PIM1, JAK3, HPS6, PLCH2, HILPDA, INHBA, WNT7A, C11orf68, MARCKS, PANK4, DUSP4, CHST6, FZD2, SOX7, PROSER2, SCNN1G, ABTB1, INHBB, PRKCD, CSTF2T
